Organism: Homo sapiens
Source: CM4AI KOLF21J CRISPRi Gene Perturbation Atlas, Harmonizome

Up-regulated genes (259):
A3GALT2, AGT, ANKRD60, ANKRD61, ANKS4B, ANKS6, APOBR, APOL1, APOL6, AQP3, AQP7, ARID3B, ARMH2, ASB10, ATAD2, ATG16L1, AURKAIP1, AVPR1B, BCO1, BTBD16, C10orf143, C10orf88, C1QL3, C4orf50, CATSPERH,
CATSPERZ, CBLIF, CBLN3, CCDC154, CCDC166, CCL17, CCR9, CD200R1L, CD48, CD8B2, CDKN2AIP, CEACAM20, CENPF, CEP20, CEP97, CFAP410, CHGB, CHST5, CIST1, CLCNKA, CLDN5, CLEC14A, CLIP4, CMTM5, CNN1,
COL17A1, COL9A3, CPB2, CPEB3, CPLX3, CRX, CTAGE9, CTXN2, CTXND1, CXCL16, CYP4Z1, DDOST, DDX27, DLK2, DMRTC1B, DMTN, DOK7, DPM2, DRC1, DUOX2, DUSP13B, EFCAB11, EFCAB14, ENPP3, ENTPD8,
ERAP2, ERICH6B, ETV7, EVPLL, EXOC3L4, EXOSC2, FAM135B, FAM149A, FAM167B, FAM180A, FAM216B, FBLN7, FKBP3, FNDC10, FNDC4, FOXD4, FRG2C, FRMD6, GABARAPL2, GATA4, GATA5, GDF9, GIPC3, GLA, GLUD2,
GNLY, GOLGA6L7, GOLGA8N, GP2, GPC1, GPR20, GPR6, GPR75, GPR83, GRM6, GRP, GRPEL2, H3C3, HIGD2A, HKDC1, HLA-DMA, HLA-DPA1, HOPX, ICAM2, IFT80, IL12RB1, IL19, IL22RA1, IL2RB, IL36R,
IL5, INHBB, IQCF1, IRF5, ISL1, ITGA11, ITGAD, ITGB7, ITIH2, KANSL3, KCNE4, KCNIP4, KCNK18, KISS1, KLB, KLHL41, KLK4, KRT14, KRT81, LAPTM5, LARP6, LAX1, LBP, LILRA5, LMAN2L,
LRRC34, LRRC63, LRRC73, LY86, MAGIX, MEOX1, MGAT5, MLC1, MPP4, MROH5, MS4A7, MSI2, MTERF3, MTMR7, MUC13, MYOC, MYT1L, NAPB, NGFR, NHLRC4, NOTCH4, NPAT, NPY, NR4A3, NUTM2A,
OCM, OR14A16, OR2H2, OR52P1, OTOP2, PARP14, PAX3, PAX5, PAX6, PCDH1, PCDH15, PCDHB13, PCDHGA9, PDK4, PDZD9, PIH1D1, PIK3C2G, PIK3CG, PLA2G2A, PLAAT2, PLAAT4, PLEK, PMM2, PNLDC1, PNMA8B,
PPIH, PTGER4, RAB14, RAD51AP2, RAET1E, RASAL3, RGPD4, RNF224, RTBDN, SAMD4A, SATB1, SCGB1A1, SDSL, SFPQ, SHISA7, SIM2, SLC10A5, SLC25A44, SLC6A17, SMIM26, SMYD1, SOX18, SP6, SPACA5, SPAG8,
SPATA25, SPATA3, SPATA31E1, SPINK6, STX3, STXBP2, TBC1D21, TBC1D26, TBXA2R, TENT5D, TEX38, TIGD5, TIMD4, TLDC2, TLE6, TMEM151A, TMEM184C, TNFSF11, TPTE2, TREML1, TRIM66, TRIM74, TRUB2, TYW1B, UBA7,
UGT2A1, UGT2B11, UROC1, USP26, XPNPEP2, ZC3H6, ZNF556, ZNF560, ZNF831

Silenced gene: ZNF28
